Organism: Homo sapiens
Source: Harmonizome dataset Carcinogenome Chemical Perturbation Carcinogenicity Signatures
Set type: small molecule perturbation
Association: gene-small molecule perturbation associations by differential expression of gene following small molecule perturbation
Measurement: gene expression by L1000 assay

Increased expression (11):
- HERC6 (HECT and RLD domain containing E3 ubiquitin protein ligase family member 6)
- GPER1 (G protein-coupled estrogen receptor 1)
- GPATCH8 (G-patch domain containing 8)
- TRAM2 (translocation associated membrane protein 2)
- EPHA3 (EPH receptor A3)
- IKBKE (inhibitor of nuclear factor kappa B kinase subunit epsilon)
- DCXR (dicarbonyl and L-xylulose reductase)
- KLHL9 (kelch like family member 9)
- PMM2 (phosphomannomutase 2)
- BIRC2 (baculoviral IAP repeat containing 2)
- TPD52L2 (TPD52 like 2)

Decreased expression (25):
PCNA, MRPS2, CASP7, HSD17B11, ST6GALNAC2, IARS2, ITFG1, LDHD, PPP2R5E, COG7, CNDP2, TNFRSF21, OXA1L, MACF1, FGFR4, ALDH1A1, NRIP1, TLR4, FIS1, SUPV3L1, CERT1, RPS4Y1, MGMT, SNCB, VPS35

Gene list: CRCGN014_HEPG2_24H:H06
sodium-nitrite 41.0 um perturbation at 24 h in HEPG2 (Carcinogenome)
